Organism: Homo sapiens
Source: Harmonizome dataset LINCS L1000 CMAP Signatures of Differentially Expressed Genes for Small Molecules
Set type: small molecule perturbation
Association: gene-small molecule associations by differential expression of gene following small molecule perturbation
Measurement: gene expression by L1000 assay

Increased expression (69):
1060P11.3 ABCC3 ACADVL ACP5 ACSL1 ACTG2 ALDH1A3 ALOX5 ASPN ATP1B1 B4GALT5 BEX1 CAMK2N1 CD36 COL6A1 CPD CTSK CTSS CXCL8 DDIT4 DHRS3 EGFL6 EPB41L3 FGG FOXO3
GALNT12 GNAS GULP1 HILPDA HK2 HOXA5 HOXB2 HOXB6 HOXB7 IGFBP3 KLHDC2 KRT13 KRT4 LCN2 LXN MFAP2 MLEC MX2 NIBAN1 NMU NPC1 NPTX1 PEG10 PLBD1 PLIN2
PRKCD PRSS23 PTGIS QSOX1 RAP1GAP RRAGD SCNN1A SERPINB2 SKAP2 SLC16A3 SORL1 SQSTM1 SRPX STX1A TMPRSS4 TSC22D3 TSKU TUBB2B WIPI1

Decreased expression (59):
EVL, TSPAN4, MUC1, GRIA2, HSD11B1, CD81, KIF14, PDGFA, SPTBN1, PARP2, ADIRF, CALML5, RHOC, ENO1, CAV2, PXDN, NR4A3, IGFBP7, CA2, LAGE3, HNRNPH1, YWHAE, GAS2L1, SEC22B, TXNDC9,
IRX5, HSPA4L, SCGB1D2, TM4SF1, EGR3, SPDEF, CRIP2, ID3, CCND2, PHLDA2, TSPAN8, LTF, FABP7, SFN, SCGB2A1, CKS2, SLC4A4, VBP1, STK17A, RRM1, MAP7, SCGB2A2, GPM6A, JAG1, DKK3,
SOSTDC1, H2BC8, CD59, RCAN1, CLIC4, BAG3, APOD, MFAP3L, DST

Gene set: BRD-K71879491_tretinoin_MCF7_24.0_h_10.0_um
